Set: Encorafenib_NCI-H596
Species: Homo sapiens
Database: Harmonizome dataset Tahoe Therapeutics Tahoe 100M Perturbation Atlas
Description: Encorafenib perturbation in NCI-H596 cell line (Tahoe Therapeutics)
Set type: drug perturbation
Association: gene-drug perturbation associations by differential expression of gene following drug perturbation
Measurement: gene expression by RNA-seq

Increased expression (93):
- IMMP2L (inner mitochondrial membrane peptidase subunit 2)
- LPP (LIM domain containing preferred translocation partner in lipoma)
- DST (dystonin)
- EXT1 (exostosin glycosyltransferase 1)
- CTNNA1 (catenin alpha 1)
- PABPC1 (poly(A) binding protein cytoplasmic 1)
- ROBO2 (roundabout guidance receptor 2)
- EFNA5 (ephrin A5)
- RABGEF1 (RAB guanine nucleotide exchange factor 1)
- PDE4D (phosphodiesterase 4D)
- EEF2 (eukaryotic translation elongation factor 2)
- SERPINE1 (serpin family E member 1)
- NALF1 (NALCN channel auxiliary factor 1)
- RNF213 (ring finger protein 213)
- STAT1 (signal transducer and activator of transcription 1)
- VCL (vinculin)
- HMGA2 (high mobility group AT-hook 2)
- ERO1A (endoplasmic reticulum oxidoreductase 1 alpha)
- SPTBN1 (spectrin beta, non-erythrocytic 1)
- SMYD3 (SET and MYND domain containing 3)
- HSPD1 (heat shock protein family D (Hsp60) member 1)
- HDLBP (high density lipoprotein binding protein)
- RAD51B (RAD51 paralog B)
- PRRC2C (proline rich coiled-coil 2C)
- MYO1E (myosin IE)
- ACTG1 (actin gamma 1)
- HSP90AA1 (heat shock protein 90 alpha family class A member 1)
- ATXN1 (ataxin 1)
- TRIO (trio Rho guanine nucleotide exchange factor)
- LOC112694756 (uncharaterized LOC112694756)
- PLOD2 (procollagen-lysine,2-oxoglutarate 5-dioxygenase 2)
- SMAD3 (SMAD family member 3)
- BIRC6 (baculoviral IAP repeat containing 6)
- CDK6 (cyclin dependent kinase 6)
- EGFR (epidermal growth factor receptor)
- ZSWIM6 (zinc finger SWIM-type containing 6)
- MYOF (myoferlin)
- FNDC3B (fibronectin type III domain containing 3B)
- ASPH (aspartate beta-hydroxylase)
- ZBTB20 (zinc finger and BTB domain containing 20)
- TOP1 (DNA topoisomerase I)
- TRIP12 (thyroid hormone receptor interactor 12)
- JMJD1C (jumonji domain containing 1C)
- NDRG1 (N-myc downstream regulated 1)
- VMP1 (vacuole membrane protein 1)
- GBE1 (1,4-alpha-glucan branching enzyme 1)
- AKAP13 (A-kinase anchoring protein 13)
- P4HA1 (prolyl 4-hydroxylase subunit alpha 1)
- FTH1 (ferritin heavy chain 1)
- RBM39 (RNA binding motif protein 39)
- CD44 (CD44 molecule (IN blood group))
- KCNMA1 (potassium calcium-activated channel subfamily M alpha 1)
- RPL5 (ribosomal protein L5)
- CDH13 (cadherin 13)
- SBF2 (SET binding factor 2)
- MAGI2 (membrane associated guanylate kinase, WW and PDZ domain containing 2)
- FNDC3A (fibronectin type III domain containing 3A)
- USP34 (ubiquitin specific peptidase 34)
- EPS8 (EGFR pathway substrate 8, signaling adaptor)
- LSAMP (limbic system associated membrane protein)
- SND1 (staphylococcal nuclease and tudor domain containing 1)
- MCL1 (MCL1 apoptosis regulator, BCL2 family member)
- MYCBP2 (MYC binding protein 2)
- TAS2R14 (taste 2 receptor member 14)
- SIK3 (SIK family kinase 3)
- DTNA (dystrobrevin alpha)
- RACK1 (receptor for activated C kinase 1)
- GSK3B (glycogen synthase kinase 3 beta)
- PPP6R3 (protein phosphatase 6 regulatory subunit 3)
- KANSL1 (KAT8 regulatory NSL complex subunit 1)
- NAV1 (neuron navigator 1)
- HLA-B (major histocompatibility complex, class I, B)
- RPL37A (ribosomal protein L37a)
- NIPBL (NIPBL cohesin loading factor)
- GFPT1 (glutamine--fructose-6-phosphate transaminase 1)
- KDM6A (lysine demethylase 6A)
- PIBF1 (progesterone immunomodulatory binding factor 1)
- RUNX1 (RUNX family transcription factor 1)
- TTC3 (tetratricopeptide repeat domain 3)
- SETD5 (SET domain containing 5)
- FNIP1 (folliculin interacting protein 1)
- SEMA3D (semaphorin 3D)
- KMT2C (lysine methyltransferase 2C)
- NAP1L1 (nucleosome assembly protein 1 like 1)
- NF1 (neurofibromin 1)
- ANXA2 (annexin A2)
- NSD2 (nuclear receptor binding SET domain protein 2)
- CTBP2 (C-terminal binding protein 2)
- ERC2 (ELKS/RAB6-interacting/CAST family member 2)
- AFF4 (ALF transcription elongation factor 4)
- RPL26 (ribosomal protein L26)
- MBD5 (methyl-CpG binding domain protein 5)
- GOLGA4 (golgin A4)

Decreased expression (100):
HSP90B1, HSPA5, GAPDH, VIM, CD55, AKAP12, HSP90AB1, LAMA4, STC1, PTMA, SMC5, RPS6, MMAB, EIF1, LMAN1, CCNI, MDM2, IGFBP3, LMNA, RPL11, PKM, RB1CC1, UBC, TPM3, BHLHE40,
PRELID2, TPT1, RBPJ, SPAG9, CXCL8, MYO10, AKT3, MAP4, PPP2R2A, ZMYND8, P4HB, PHLDA1, ASH1L, CLTC, HNRNPA2B1, FN1, RPS3, ZFC3H1, HUWE1, CANX, RPL13A, KTN1, NKD1, NFAT5, OSMR,
RPS12, FLNB, OGA, SEC31A, TMSB10, GRB10, SLTM, TNKS, RPS8, RSF1, FAM13A, CNKSR3, ERRFI1, RCOR1, SLC38A1, AHNAK, SP100, PSD3, PITPNC1, RORA, HNRNPU, CRIM1, NAMPT, DDX1, RAB7A,
S100A6, HERC4, ARID2, DNAJC5, PDIA3, EIF4G3, CALU, POTEF, TXNRD1, DSCAM, LDHA, ANO6, AGAP1, MAP1B, GOLGB1, MACF1, PDE8A, MON2, RPL15, LOXL2, B2M, LRRFIP1, ITGB1, SLC38A2, ELL2
